Organism: Homo sapiens
Source: Enrichr library LINCS L1000 Chem Pert
Set type: genes differentially expressed after treatment with a drug or compound
Resource: https://clue.io/

Up-regulated or higher (84):
ADCY2 ADH5 ALDH7A1 ANXA11 AP3S2 ARHGAP35 ARMCX6 ASRGL1 ATP2A3 ATP6V0E1 ATXN10 BCL10 BHMT2 BTF3P11 C2CD5 C5 CBX4 CD4 CORIN CPS1 DDR2 DENR DMP1 DOCK6 DOCK9
DPF2 DTNB EFCAB11 EIF1AX EIF5B EPAS1 ESR1 FBXO9 GAPDH GRID2 GRM5 HADHB HSD17B11 IGFBP1 ITGB3 LSM14A MAIP1 MARS1 MNAT1 MYO10 NEU2 NPEPL1 NR2F6 OGFRL1 PHKB
PMP22 PNLIPRP2 POLR1HASP PPARG PPP1R14B RARB REEP4 RPA1 RPL18 RREB1 SLC27A3 SNCA ST3GAL6 THAP11 TOR1AIP1 VCAN XK ZNF783 ZNF79 ZNF839 ZNF84 ZNF93 ZNHIT1 ZNHIT2 ZNHIT3
ZNHIT6 ZNRF4 ZP2 ZPBP ZRSR2 ZSCAN12 ZSCAN16 ZYX ZZEF1

Down-regulated or lower (17):
ACSL1, AK2, ASMTL, C19orf53, CDK10, CNTNAP2, COIL, CREBL2, ECEL1, EHBP1, FOXC2, H2BC21, IL13RA1, OR10J1, RAD9A, TBC1D1, TM9SF3

Gene set: CPC005 A375 6H-pd 158780-10.0
